Gene set: BRD-A13650332_-666_ASC_24.0_h_10.0_um
Species: Homo sapiens
Database: Harmonizome dataset LINCS L1000 CMAP Signatures of Differentially Expressed Genes for Small Molecules
Set type: small molecule perturbation
Association: gene-small molecule associations by differential expression of gene following small molecule perturbation
Measurement: gene expression by L1000 assay

Increased expression (32):
1060P11.3 AKR1B10 AZGP1 BID BIK CA2 CLCA2 COL15A1 CSTA EEF1A2 FGF13 FZD6 GALNT12 GPNMB HBB HCAR3 IFI16 IGF2BP3 MAN1A1 NIBAN1 ORC1 PDZK1IP1 PECAM1 RGCC RRM2
S100A8 SOX11 STC1 SVIL TACSTD2 TARBP1 VWF

Decreased expression (21):
- AK1 (adenylate kinase 1)
- BCL2A1 (BCL2 related protein A1)
- BIN1 (bridging integrator 1)
- CA12 (carbonic anhydrase 12)
- CDH11 (cadherin 11)
- CGA (glycoprotein hormones, alpha polypeptide)
- COG7 (component of oligomeric golgi complex 7)
- COMP (cartilage oligomeric matrix protein)
- CXCL14 (C-X-C motif chemokine ligand 14)
- DDX3Y (DEAD-box helicase 3 Y-linked)
- DHCR7 (7-dehydrocholesterol reductase)
- FAM30A (family with sequence similarity 30 member A)
- GLUL (glutamate-ammonia ligase)
- HPGD (15-hydroxyprostaglandin dehydrogenase)
- MATN2 (matrilin 2)
- NFKB2 (nuclear factor kappa B subunit 2)
- PRSS2 (serine protease 2)
- RBP1 (retinol binding protein 1)
- SLC7A11 (solute carrier family 7 member 11)
- TFF1 (trefoil factor 1)
- ZDHHC6 (zDHHC palmitoyltransferase 6)
